hexestrol
Homo sapiens, DSigDB

Evidence: expression signature from Connectivity Map microarrays

Down in HL60 cells (2):
- SLC6A8 (solute carrier family 6 member 8)
- TMEM45A (transmembrane protein 45A)

Up in HL60 cells (4):
- MT2A (metallothionein 2A)
- H1-2 (H1.2 linker histone, cluster member)
- MT1X (metallothionein 1X)
- MT1G (metallothionein 1G)

Up in MCF7 cells (11):
ATF3, DDIT3, DUSP1, EGR1, EGR3, FOS, GADD45B, HSPA6, JUN, MAFF, PHLDA1

Down in PC3 cells (1):
- PIP5K1A (phosphatidylinositol-4-phosphate 5-kinase type 1 alpha)

Up in PC3 cells (9):
PTGS2, DUSP1, IL6, CXCL2, GPRC5A, S100P, ATF3, HSPA6, PTGES
